# Hedgehog Stroma Subtype Bladder GSE129441 2

Organism: Mus musculus
Source: Enrichr library RNAseq Automatic GEO Signatures Mouse
Set type: genes differentially expressed between conditions of a GEO RNA-seq study

Up-regulated or higher (250):
Hmgcs2, Nradd, Ptprn2, Crisp1, Gm15267, Xlr3b, Foxp4, GM9864, Aoc1, Hsf4, Gsta1, Rnd1, Ifitm2, Prl2c3, Zc3h12c, Cxcl1, Cebpd, Arhgef18, Scube3, Olfm4, Nopchap1, Hmcn2, Tubb3, Raet1e, Sele,
Gm45140, Pbp2, B3gnt3, Gjb2, GM10040, Dennd5b, Cfap57, Sh3bgrl3, C2, Hgs, Nrip1, Neurl1b, Kif17, Trak1, Stra8, Piga, Grik1, Clstn2, Tuba1c, Foxe1, Vnn1, Atp13a4, Lrrc66, Selp, Nfkbia,
Serpina3m, Casp3, Lpar5, Pcdh15, Slc38a6, Gls2, Otop3, Bfsp1, Gm16570, Rpl19-ps10, Sostdc1, Upp1, Vstm2a, Ogdhl, Gramd1c, Gsr, Klk13, Cox6a1, Slc16a3, Tnfsf9, Cntn1, Tmc5, Baiap3, Itgb7, Fam131c,
Wfikkn2, 2610318N02Rik, Map3k15, Tnip3, Gm7367, Eml3, Gtf2ird1, Zfp385a, Pglyrp4, Gclc, Igf2bp2, Gas2l1, Pnma5, Ramp3, Gm14308, Pira2-ps2, Sack1a, Chd9, Rcor2, St3gal4, H2-T27, Tmc8, Cyp3a13, BC021614, Cxcl13,
Ccnd2, C1qtnf1, Slc16a2, Rassf10, Cd38, Hp, Rhcg, Aldh4a1, Rhox5, Stra6, Emb, Casp1, Lin28b, Rtkn, Nrxn1, Otop2, Epop, Coxfa4l2, Chi3l1, Cxcl2, Apobr, Porcn, Slco1a6, Wbp1l, Afp,
Gstp2, Rbpms, Brinp2, Ptk7, GM17615, Nlrp10, Acsbg2, Nrk, Pcsk9, Dpep1, Tent5b, Ube2o, R3hdm4, IL1F9, Slc20a2, Serpinb1c, Bsn, Gm5446, Btg3, Kcnq5, Pou3f4, Zfp575, Slc29a2, Rec8, Sp140l2,
Saa3, Skint3, Gpi1, Lbp, Notch3, Spats2, Muc4, Cnfn, Ass1, Homer3, Cxcl5, Slc6a14, Crp, Hmga1, Teddm3, Ugt1a1, Il4ra, Acod1, Tex19.1, Cep85, Pom121, Mill1, Gk, Clec2f, Gm10693,
Serpina3h, Prl2c2, Clec2g, Gtsf1l, Trnp1, Gm2011, Nfkbiz, Rab3gap1, Chit1, Tnik, Slc5a1, Crnn, Plk3, Pcdhac2, Per1, Tex13b, Zc3h12a, Pkd1l2, Suv39h2, Dhcr7, Proc, Sgip1, Csf3, Rapgef5, RP23-41B18.5,
Vars1, Otog, Tmem151a, Duoxa2, Cdh4, Cdip1, Ankrd13b, Muc21, Cyp4a10, Slc16a1, Gm6061, Nol3, Pigz, Fgf13, Pcp4, Kif24, Plekhh3, Slitrk5, Kcne4, Xlr3a, Calm4, Naprt, Calml3, Shank1, Stom,
Zbtb16, Ergic1, Krt90, Snph, Gm18588, Klk11, Ablim3, Noct, Slc6a20a, Wdr31, Sh2d5, Glt1d1, Npepps, Bglap3, Ppard, Pgs1, Tgm1, Rbfox3, Hif3a, Mnd1, Ccl21f, Add2, Herpud1, Ackr1, Duox2

Down-regulated or lower (250):
Tpsb2, Dpp4, Zfp397, Zfp932, Sestd1, Galnt11, Mmab, Zfp846, Lyrm9, Ppp1r3d, Klrb1b, Gm5113, Rbmx, Kif3a, Hba-a2, Igtp, AU041133, Cd52, Tspan5, Mccc2, Ccl22, Tpsab1, Ano6, Tmem64, 2210418O10Rik,
Tnfrsf21, Gvin4, Emsy, Rasgef1b, Pea15a, Atp10a, Efcab7, Creb5, Kifap3, Zfp719, Zfp74, Slx4ip, Zkscan3, Il18, Eno1b, Map9, Poli, Ccr7, Mterf1b, Carnmt1, H2bc21, Cep290, Clk4, Gm5431, Rbbp9,
Gm4631, Iftap, Zfp157, Nox4, Zfp160, Adra2a, Marf1, Ccser1, Ddhd2, Zfp595, H2-Aa, Gm20939, I830077J02Rik, Bcl2a1d, Kif5c, Zkscan4, Zfp28, Zfp619, Mboat2, Ifi203, Trmt11, Jkamp, Gm10123, Il1b, Champ1,
Lrrcc1, Zfp65, Gata3, Ttc27, Smim19, Lars1, Ciita, Ranbp17, Pla2g4c, Gm5828, H2-T7, Zfp329, Anp32a, Gm10259, Chtop, Ophn1, H2-Ab1, Rfxap, Mospd2, Sema3d, Syne2, Vcp-rs, Gm14296, Sell, Klrk1,
Chmp1b2, Pwwp2a, Alpk1, Chchd2l2, Cetn3, Zfp560, Rspry1, Itpa-ps1, Tifab, Treml2, Col4a5, Clk1, H2-DMb2, 2610008E11Rik, Dnajc18, Rsl1, Gm12258, Zfp626, Cfap36, Gm13408, Triqk, BC029722, Kcnj2, Gm6916, Ap3m2,
Piezo2, Clec2d, Txndc16, Slfn5, Tmem80, Rab33b, 2610021A01Rik, Zfp24, Zfp260, Fam107b, Gm14325, Cdkn1b, Zfp658, Ttc14, Cep97, Lgals8, Zfp950, Brms1l, Zfp748, Ccr1, Basp1, Bco2, Zbed4, Bfar, Gpihbp1,
Tor3a, Mfap5, Zfp868, Dnajc10, Ypel1, Ccdc90b, Gm14411, Zfp322a, Gsdme, Rab23, Rbm12b2, Zswim9, Ankrd26, Cfap210, Col8a1, Zfp420, AW549877, Gpx8, Zfp712, Ccnh, Gskip, Gpbp1, Supt3, Zfp994, Rbms3,
Rcbtb2, Padi2, Jchain, H3c14, Zfp1006, H2-Eb1, Zup1, Zfp874b, Pex13, Cebpg, Gng11, Sptssa, Cilp, Zc4h2, Pde6d, Zfp638, Ice2, Gm4924, Clcn4, Zfp931, Zkscan8, Hnrnpa3, Zfp866, Tdrd3, Ifi202b,
Bmal1, Cdh17, Cytip, Lurap1l, Adgrl4, AI987944, Cfap96, Rmp24, Srsf7, Rps27a-ps3, Zfp189, Zfp59, Capn7, Ifrd1, Afg2a, Spata13, Apoe, Thoc1, Mmut, Lrp4, Pcca, Isg20, Arsk, P2ry10, Tsga10,
Hcfc1r1, Purg, Zfp60, Cd74, Cetn2, Zfp790, Dhx57, Zfp87, Dars1, Eif2ak2, Zmym1, Arhgap29, Clec7a, Yae1d1, Sfrp4, Card11, Fibin, Mfap1a, Crebzf, Hbb-bs, Gpatch11, Pibf1, Camkmt, Tdp1, Crebl2

Study: GSE129441
